Set: Phenylephrine (hydrochloride)_CHP-212
Species: Homo sapiens
Database: Harmonizome dataset Tahoe Therapeutics Tahoe 100M Perturbation Atlas
Description: Phenylephrine (hydrochloride) perturbation in CHP-212 cell line (Tahoe Therapeutics)
Set type: drug perturbation
Association: gene-drug perturbation associations by differential expression of gene following drug perturbation
Measurement: gene expression by RNA-seq

Increased expression (100):
DDX1, HSP90AB1, LPIN1, UBR5, NPM1, GBE1, HSP90AA1, DPH6, TAF1D, PABPC1, QKI, CLTC, SPTBN1, HELZ, EIF3A, LAMC1, CSDE1, PPM1D, DNAJC5, AKAP12, PRRC2C, MATR3, PAPOLA, BIRC2, CDH10,
ADAM10, MYCN, PTEN, RNF145, YWHAE, LUC7L3, DHX9, ANKRD12, ITGB1, NAMPT, NCOR1, TOMM20, PPP2R2A, PKM, ASCC3, PDIA3, GLS2, SUCO, PTMA, MDM2, ANGPT1, SRP72, LIMCH1, SLITRK6, HS2ST1,
CDH2, TOP2A, WAC, ITPRID2, PCDH9, VMP1, ENAH, RPL37A, BRWD1, CEP95, SET, WDR43, ARRDC3, SRPK2, INSIG2, SMYD3, RSL1D1, DTNA, PCBP2, MNAT1, CALM2, TXNRD1, PPP4R2, RPL5, REV3L,
ROBO2, RIOK3, NAA15, ESYT2, MYCBP2, DHX15, EEF1A1, SMC3, TFDP2, ACSL3, PTCD3, NAP1L1, RERE, RFX7, TFG, DSCAM, COPS2, PTK2, CCNL1, MXI1, TCERG1, TNRC6A, B2M, PSME4, CYB5B

Decreased expression (100):
- IGF2 (insulin like growth factor 2)
- LGR5 (leucine rich repeat containing G protein-coupled receptor 5)
- GAPDH (glyceraldehyde-3-phosphate dehydrogenase)
- NRG1 (neuregulin 1)
- TCF7L2 (transcription factor 7 like 2)
- RIGI (RNA sensor RIG-I)
- SYT1 (synaptotagmin 1)
- PSD3 (pleckstrin and Sec7 domain containing 3)
- VCL (vinculin)
- RNF213 (ring finger protein 213)
- EXT1 (exostosin glycosyltransferase 1)
- FAM107B (family with sequence similarity 107 member B)
- THSD4 (thrombospondin type 1 domain containing 4)
- PLPP1 (phospholipid phosphatase 1)
- GLCCI1 (glucocorticoid induced 1)
- LRFN5 (leucine rich repeat and fibronectin type III domain containing 5)
- TPST1 (tyrosylprotein sulfotransferase 1)
- SP100 (SP100 nuclear body protein)
- MGAT5 (alpha-1,6-mannosylglycoprotein 6-beta-N-acetylglucosaminyltransferase)
- COL1A1 (collagen type I alpha 1 chain)
- TLE4 (TLE family member 4, transcriptional corepressor)
- ARID5B (AT-rich interaction domain 5B)
- CACNA2D1 (calcium voltage-gated channel auxiliary subunit alpha2delta 1)
- ZNF804A (zinc finger protein 804A)
- MYO9A (myosin IXA)
- PTPRE (protein tyrosine phosphatase receptor type E)
- TANC1 (tetratricopeptide repeat, ankyrin repeat and coiled-coil containing 1)
- FRMD4A (FERM domain containing 4A)
- PDE4D (phosphodiesterase 4D)
- PDE3A (phosphodiesterase 3A)
- SLIT2 (slit guidance ligand 2)
- GREM2 (gremlin 2, DAN family BMP antagonist)
- CACNB2 (calcium voltage-gated channel auxiliary subunit beta 2)
- TAS2R14 (taste 2 receptor member 14)
- STK38L (serine/threonine kinase 38 like)
- PDE10A (phosphodiesterase 10A)
- AOPEP (aminopeptidase O (putative))
- NCAM2 (neural cell adhesion molecule 2)
- RBMS3 (RNA binding motif single stranded interacting protein 3)
- LINGO2 (leucine rich repeat and Ig domain containing 2)
- EXOC4 (exocyst complex component 4)
- SETBP1 (SET binding protein 1)
- PACS1 (phosphofurin acidic cluster sorting protein 1)
- ASPM (assembly factor for spindle microtubules)
- KLHL13 (kelch like family member 13)
- TNFRSF19 (TNF receptor superfamily member 19)
- TPM1 (tropomyosin 1)
- ITGAV (integrin subunit alpha V)
- TPT1 (tumor protein, translationally-controlled 1)
- SLC8A1 (solute carrier family 8 member A1)
- ZBTB20 (zinc finger and BTB domain containing 20)
- HS3ST3A1 (heparan sulfate-glucosamine 3-sulfotransferase 3A1)
- TIMP3 (TIMP metallopeptidase inhibitor 3)
- NCOA7 (nuclear receptor coactivator 7)
- LRP1B (LDL receptor related protein 1B)
- PDZRN3 (PDZ domain containing ring finger 3)
- NDRG1 (N-myc downstream regulated 1)
- CADM1 (cell adhesion molecule 1)
- MBD5 (methyl-CpG binding domain protein 5)
- FNBP1 (formin binding protein 1)
- NUMB (NUMB endocytic adaptor protein)
- DNAH14 (dynein axonemal heavy chain 14)
- THBS1 (thrombospondin 1)
- IRS1 (insulin receptor substrate 1)
- AUTS2 (activator of transcription and developmental regulator AUTS2)
- GPRC5A (G protein-coupled receptor class C group 5 member A)
- FOXP1 (forkhead box P1)
- DDX17 (DEAD-box helicase 17)
- PCBP3 (poly(rC) binding protein 3)
- HIP1 (huntingtin interacting protein 1)
- ATP2B4 (ATPase plasma membrane Ca2+ transporting 4)
- SDCCAG8 (SHH signaling and ciliogenesis regulator SDCCAG8)
- FAM13B (family with sequence similarity 13 member B)
- USP9Y (ubiquitin specific peptidase 9 Y-linked)
- CEP170 (centrosomal protein 170)
- SIK2 (salt inducible kinase 2)
- ADAMTS9 (ADAM metallopeptidase with thrombospondin type 1 motif 9)
- FRMD5 (FERM domain containing 5)
- PTPRK (protein tyrosine phosphatase receptor type K)
- BCAS3 (BCAS3 microtubule associated cell migration factor)
- AHI1 (Abelson helper integration site 1)
- PRKCA (protein kinase C alpha)
- CTBP2 (C-terminal binding protein 2)
- BBS9 (Bardet-Biedl syndrome 9)
- ZC3HAV1 (zinc finger CCCH-type containing, antiviral 1)
- NRP1 (neuropilin 1)
- RUNX1 (RUNX family transcription factor 1)
- EEF2 (eukaryotic translation elongation factor 2)
- CSMD3 (CUB and Sushi multiple domains 3)
- MAN1A1 (mannosidase alpha class 1A member 1)
- PHLDA1 (pleckstrin homology like domain family A member 1)
- MKI67 (marker of proliferation Ki-67)
- COPA (coat protein complex I subunit alpha)
- FOXN3 (forkhead box N3)
- SCN9A (sodium voltage-gated channel alpha subunit 9)
- MACF1 (microtubule actin crosslinking factor 1)
- LDHA (lactate dehydrogenase A)
- GULP1 (GULP PTB domain containing engulfment adaptor 1)
- PLAT (plasminogen activator, tissue type)
- SF3B3 (splicing factor 3b subunit 3)
